Gene list: EGLN1
Species: Homo sapiens
Database: Harmonizome dataset LINCS L1000 CMAP CRISPR Knockout Consensus Signatures
Description: egl-9 family hypoxia-inducible factor 1. The protein encoded by this gene catalyzes the post-translational formation of 4-hydroxyproline in hypoxia-inducible factor (HIF) alpha proteins. HIF is a transcriptional complex that plays a central role in mammalian oxygen homeostasis. This protein functions as a cellular oxygen sensor, and under normal oxygen concentration, modification by prolyl hydroxylation is a key regulatory event that targets HIF subunits for proteasomal destruction via the von Hippel-Lindau ubiquitylation complex. Mutations in this gene are associated with erythrocytosis familial type 3 (ECYT3). [provided by RefSeq, Nov 2009] (NCBI Entrez Gene Database, 54583)
Link: https://ncbi.nlm.nih.gov/gene/54583
Set type: gene perturbation
Association: gene-gene associations by differential expression of gene A following perturbation of gene B
Measurement: gene expression by L1000 assay

Increased expression (250):
ACKR3, GNAS, E2F2, IFI6, STC2, EIF5A, EIF1AY, KRT8, SCD, KRT18, IGFBP5, PFKL, VEGFA, RGS5, AK4, ADM, BTG1, NUPR1, DIPK1A, CYB5R3, PLXNB2, MAGEA3, AMIGO2, TNS3, MET,
HNRNPL, VWF, TSPAN4, STC1, PTPRD, SIDT2, SLC7A5, GSTM3, ARPP19, GSDME, GREM1, H1-2, FTH1, MAF, SAT1, TNIP1, OLFML2A, CARMIL1, HILPDA, AGRN, AREG, MXI1, PCP4, SLC2A3, NRCAM,
H2AC6, HSPB8, FHL1, RAP2A, SELENOP, GPNMB, TIMP3, IL17RB, SPOCK1, FZD5, FBN2, RNASE1, CTNNB1, RAPGEF2, WSB1, NUAK1, RABEP2, FN1, LEFTY1, RARRES2, SAMD4A, DDX3Y, CASP2, JUP, PLPP3,
PLAAT3, PLOD2, TSC22D2, PFKFB3, H2BC5, SORBS2, ENPP1, CPE, PLK2, STX4, ABCC1, CA11, LMO3, GARS1, CYP2J2, EIF2S3, IFI27, ZMYM2, NRXN3, KDM5D, NDRG1, WARS1, DDX10, TFPI2, WASHC4,
CDKN1A, PLIN2, IRF7, SDC4, IGF2R, CELSR2, ERBB2, INHBB, GTF2IRD1, COPG1, WWC3, CCNG2, SLC2A1, CAMK2N1, DDIT4, NOP53, MAOA, STAT5B, CDK18, TBL1X, MYLIP, PLD3, VCL, KYNU, DENND5A,
ZFP36L1, TALDO1, PALM, ZBTB16, PPP1R13B, NCOA2, HK1, CD81, ATP9A, EPS8L2, TMEM184B, CTSB, AMOTL2, FOXO1, DNAJB2, ISG20, FGFR3, CERT1, EHD2, MX1, CD79B, PPP1R16B, GADD45A, GPX3, TGFB1I1,
ISG15, LPP, SLC19A2, TGFB1, R3HDM4, ALDOC, BST2, HEG1, OAS1, DIO1, GBP2, CTSZ, NAV2, SYT17, DGKD, ATP1A2, USP47, EPHX1, IRS1, SASH1, DYNLL1, ATP2B1, MYO1D, LY6E, GRN,
ABAT, MARK4, H2AZ2, JUND, BEX1, PJA1, SPTBN1, FAXDC2, PDE8B, TG, GNG11, HK2, POU2AF1, PTP4A3, ADGRF5, GNA11, DDX17, WWP2, PPBP, TMEM140, IGSF3, PDE9A, LEPROT, STK39, PCK2,
BBX, NPDC1, SKIC2, RNH1, SLC29A1, MYH9, CYFIP2, ITM2B, ATP1B3, ATP6AP2, CBX6, PDE2A, RUNX1T1, RPS4Y1, NUTF2, ITGA3, TSKU, TXNIP, SEC62, LOXL2, SERPINB8, YIPF3, ID1, GRB14, MAGED2,
PKD2, NFKBIE, ZMYND8, C2, PLVAP, PCGF2, AMPD2, TES, QSOX1, PIEZO1, NKX2-1, HSP90AB1, RHBDF2, TP53BP2, GTPBP1, SEC14L1, CLIC3, BAMBI, KCNJ16, AKAP1, DKFZP586I1420, TMBIM1, IFITM1, TRAPPC6A, SMAD7

Decreased expression (250):
LTF, IKZF1, S100A8, CSTA, S100A9, MMP7, XIC, CX3CR1, TACSTD2, SLPI, CHI3L1, SPON1, TSPAN8, ALOX5AP, HOXC6, GAS1, DKK1, SRGN, ADI1, BBOX1, TM4SF1, CXCL5, GSTA4, TXNDC9, SCGB2A1,
YME1L1, NFATC3, LEF1, ITK, CTSG, POPDC3, SNAP25, CEMIP, HOPX, KRT10, LCP2, OIP5, ARID4A, SELL, DAPK1, SCGB2A2, CALML5, FXYD3, LAMP5, DEFB1, PRPF4, DOK5, POLE2, PCNA, AMDHD2,
SERPINE2, ACAT2, SH3YL1, PBK, GUCY2C, ZNF586, KCTD12, ITGAE, HOXB7, IDE, ZW10, DSG1, RUNX1, FGFR1, ECHDC1, IL13RA2, LORICRIN, LGALS13, SPINK5, CEBPA, TMEM45A, SKIC8, S100A2, COMMD3, CETN2,
SNRPB, ARHGDIB, EMX2, MCM10, HSPA14, HSD11B1, CD53, CCR7, RAD51AP1, ESR1, CXCL14, PDSS1, NAT1, SPC25, STOML2, RPRD1A, ASRGL1, ADAM28, FOXC1, DRC9, C7, HOXB6, KLF5, DHRS7, STEAP1,
KRT14, CFAP20, PKP2, MAOB, FERMT1, PDGFRA, TPM4, GPM6B, RCN2, COX16, TMEM267, MKKS, RNASE2, PAK1, SLC44A4, HSPA4L, KIF14, TCN1, CDC42EP4, CD247, NSDHL, S100A12, CYP3A5, FYB1, BMI1,
ST6GALNAC5, MEN1, C3, IDH3A, SLC15A2, IL2RG, MNDA, SORL1, NDP, BEX3, ASNSD1, TMEM38B, RLIG1, DMBT1, KLK7, TRAPPC3, RPL10, DACH1, SOAT1, KRT1, CHEK1, MEIS1, NDUFAF4, SLC38A6, CD1E,
MRPL35, SERPINB4, LCN2, RNASE3, LYPD1, CCNE2, TIPIN, DNA2, SPA17, CRABP2, CSRP3, AQP3, PSAT1, RMI1, KRT5, GABRP, LPAR1, FDPS, CHEK2, DLAT, ALDH7A1, TUBGCP4, CCNC, EIF3K, LAPTM5,
FABP7, SNX7, NUSAP1, IDI1, SHCBP1, TSPAN1, SKP2, NNMT, DMAC2L, IL7, LCP1, ASF1A, AKAP7, CDC45, NTS, EXO1, CDC6, MPC1, PRKCQ, TPRKB, SASH3, FCER1G, LY6D, LYZ, PRRX1,
PRIM1, FKTN, PSMA3, SPP1, CDC123, ITGB2, SLC22A4, SKA1, C11orf21, SRP72, GOLM1, ATP5F1C, SCGB1D2, TIMM9, TNC, NIP7, NAE1, PLS1, SDHAF3, ITM2A, SMC2, RBL1, ADRA2A, ATF5, CXCL6,
RARRES1, ADGRE1, HCLS1, CPD, MS4A6A, AGTR1, FLRT3, HS3ST1, MUC16, PYROXD1, SEPHS1, ABHD3, RPIA, RNF14, AIF1, CLDN10, KRT17, VBP1, TAF9B, B2M, WT1, SLC1A1, RAB4A, HIKESHI, ME2
